Organism: Homo sapiens
Source: Harmonizome dataset LINCS L1000 CMAP Signatures of Differentially Expressed Genes for Small Molecules
Set type: small molecule perturbation
Association: gene-small molecule associations by differential expression of gene following small molecule perturbation
Measurement: gene expression by L1000 assay

Increased expression (18):
- 1060P11.3
- AKR1C1 (aldo-keto reductase family 1 member C1)
- CHI3L2 (chitinase 3 like 2)
- CLU (clusterin)
- CXCL1 (C-X-C motif chemokine ligand 1)
- CXCL6 (C-X-C motif chemokine ligand 6)
- CYP1B1 (cytochrome P450 family 1 subfamily B member 1)
- EPHX1 (epoxide hydrolase 1)
- FZD7 (frizzled class receptor 7)
- HMOX1 (heme oxygenase 1)
- HSPA6 (heat shock protein family A (Hsp70) member 6)
- IFI30 (IFI30 lysosomal thiol reductase)
- KRT15 (keratin 15)
- ME1 (malic enzyme 1)
- NQO1 (NAD(P)H quinone dehydrogenase 1)
- NTS (neurotensin)
- TNFAIP2 (TNF alpha induced protein 2)
- TXNRD1 (thioredoxin reductase 1)

Decreased expression (12):
APBB2 AREG DKK3 GJA1 LMO3 NEBL SDC1 SPARC TFRC THBS2 TRIM2 XIST

Set: BRD-K40645748_mefloquine_A375_6.0_h_10.0_um
